VLDLR
Homo sapiens, Harmonizome dataset CM4AI KOLF21J CRISPRi Gene Perturbation Atlas

very low density lipoprotein receptor. The low density lipoprotein receptor (LDLR) gene family consists of cell surface proteins involved in receptor-mediated endocytosis of specific ligands. This gene encodes a lipoprotein receptor that is a member of the LDLR family and plays important roles in VLDL-triglyceride metabolism and the reelin signaling pathway. Mutations in this gene cause VLDLR-associated cerebellar hypoplasia. Alternative splicing generates multiple transcript variants encoding distinct isoforms for this gene. [provided by RefSeq, Aug 2009] (NCBI Entrez Gene Database, 7436)

Set type: gene perturbation
Association: gene-gene perturbation associations by differential expression of gene A following perturbation of gene B
Measurement: gene expression by RNA-seq

Increased expression (250):
FRS3, DND1, OR56A3, HEY1, CKM, TCEANC, OOSP1, UBE2U, PRDM7, PVRIG, ADRA1B, TTBK1, CLEC19A, KCNH3, RUNX3, NAT16, GPRC5A, BCL2L13, TMC8, SPATA31H1, STRC, TM4SF19, EBF3, LIPH, RASL10A,
ALOX15, TCAP, UPK1B, GBP4, CASP8AP2, PDE1A, OLIG3, SLC25A3, SLC26A4, CACNA1I, NANOS3, PGBDF, SLC16A11, SCN2B, PDYN, ZNF467, OR8D4, IL22RA1, ATP11B, SLC46A3, GDNF, ASB12, TMEM217, TTLL8, CHL1,
LGI1, PMEL, LONRF1, S100A3, CDKN1A, NAA11, CRYGB, IL2RB, OR2AJ1, OR1L6, RPL34, ADH1A, MORN2, TNFSF13, KCNMB1, TRPV6, ARSF, SLC39A4, OTUD6A, LFNG, TRPV5, CYP4F12, MYO16, SPATA31F3, SRGN,
FIMP1, FMOD, SLC2A7, MYZAP, ADRB3, ASB5, TUBA4B, CSF3, LTB, DLK1, RHCG, AANAT, SPMIP7, DRC5, REELD1, H3C13, TAFAZZIN, MINAR2, LOC112694756, TRIR, RPL10A, AVPR1A, CLDN14, IL16, VCX3B,
TPBGL, GJA5, HLF, HMGCLL1, ABCC3, AMN1, LURAP1L, PARP3, DNAJC5G, WDR87, ZNF492, MS4A6E, ACTL10, ALG10B, PRR7, GOLGA7B, OR2AT4, NR1I3, AXDND1, CYP2F1, AMBP, TRIM67, CFAP99, PCDHA3, COLEC10,
LGALS4, LRCOL1, DUOX2, C2orf66, WDR48, WFDC6, WFDC9, TMEM204, PLET1, AAR2, CPA2, CDH10, DGCR6, HSPA1L, S100Z, GAL3ST2, MYF6, TSNAXIP1, SMAD5, SLC13A3, LRTM2, POF1B, RAD51AP2, HCRT, SPANXC,
RPS23, HCK, PRH2, STIP1, PSG6, CSF1R, CFAP126, LRRC25, GPR149, PLA2G5, UBE2J1, TMEM255A, DLX3, CDH17, SPHKAP, VWA7, COL17A1, CER1, ZNF703, CCDC178, RELN, SLCO2B1, IL9R, LY96, HTR1B,
TMEM255B, FBXO39, CD34, ARMCX6, ACTB, CLCF1, FGF10, KCNJ15, CD8A, RNASE6, PTCRA, SNTN, TSKS, LRRC38, LY6G5C, PRSS21, TTC36, WFDC13, ANXA9, CD80, AMER2, NUTM2D, SLC22A9, MRC1, ASGR2,
ATP1A4, DCAF12L2, KRT13, HSPB9, CD177, ALLC, KMO, CEACAM21, CHRNB3, SUN3, PLGLB2, MRPL20, EYA2, STPG4, RPL13, CIT, SPSB3, TRIM25, FLAD1, USP30, TUSC2, ANKDD1A, PITPNB, DPYSL2, WASHC5,
NDUFB10, PRDM5, RPL37A, DNAH1, SLC47A1, C7orf78, TMEM107, SLC16A12, BIRC2, TMTC3, CRYZ, FBXO30, PFN1, MYL9, CERCAM, LIN7B, HTR3A, ZNF33A, TBC1D31, MPHOSPH8, GGA3, ENDOG, BAP1, TNRC6B, PSMD9

Decreased expression (125):
DDX43, POU6F1, CLDN19, PLCXD2, ARMC5, ARC, FBXL16, HYPK, GAS2L1, EPDR1, ZNF816, LMBR1, TBC1D1, TMEM88, OR1F1, RASSF4, CSPG5, IRF2BP2, POU5F2, MTMR4, MAF, SLC39A9, RDH16, ATR, LRRC56,
RUNDC3A, COX20, CPNE3, RNF39, TSSK6, ZNF804A, PIGO, CABIN1, COTL1, WEE2, AKR7L, ZMYND19, RNF212B, MAPDA, ZBTB16, ALKBH1, SLC22A24, TNFRSF11B, LRRC3, MAP3K21, GUCY1B1, EFCC1, MAP3K4-AS1, SAXO5, MEIS2,
PCDH20, BOK, P2RY13, CDH12, COMMD10, GOLGA6C, NEK8, TMEM179, DUSP26, CFAP52, GAGE10, AP2A2, RFX4, WDR64, ZPR1, NEURL2, SEMA4C, EFCAB5, SV2C, CYP2A6, ADAMTS17, CRYL1, ANKRD44, SETD1B, FAM120C,
ZNF16, CCNC, COPB1, BCL2, RIT1, DKKL1, KCTD17, NTNG1, PLCD3, TTC39C, THOC5, FBXO31, KBTBD11, ZNF284, DCAF10, DEPDC7, CNOT10, DYNLT5, ZNF319, CD37, HIPK3, RAB3A, FAM241A, CCND2, STRBP,
COBLL1, PEX26, ADCY7, FAM221A, ITGB1, PCDHGA8, MZT2A, CAMK1D, CNIH4, YJEFN3, EVC2, ZSCAN2, CCT3, ABCA5, ZSWIM6, HIP1, ITGB4, ELMO2, PRRG3, PPP3R1, FOXP1, GNS, VEGFD, CERS3, CALCB
